Organism: Homo sapiens
Source: Enrichr library LINCS L1000 Chem Pert
Set type: genes differentially expressed after treatment with a drug or compound
Resource: https://clue.io/

Up-regulated or higher (177):
AAK1, ACKR4, ACVR1B, ADAMTS8, ADH5, AFF1, AKAP13, AKR1C3, ALDH7A1, ALMS1, AMACR, ANKRA2, APBA1, APMAP, ARFGEF1, ARHGAP28, ARID1A, ARIH1, ARSD, ATP5MG, ATP6V0A2, ATP6V0E1, ATRX, AURKA, BABAM2,
BAP1, BAX, BCL6, BID, BMP10, BNIP3, C2CD2L, C2orf72, C6orf62, CAMK2B, CAPG, CCDC144A, CCNA1, CCND2, CCR9, CD164, CD8B, CDC14B, CEP72, CFH, CHMP4A, CHRDL1, CLCN4, CLDN15, CLEC4A,
CMPK1, COCH, COL18A1, COL1A1, COPS7B, COPS8, COPZ2, CRISP1, CRLF3, CSGALNACT2, CTNNA1, CUL4B, CYLC1, CYP11A1, CYP1A2, CYP51A1, DKK3, DLGAP2, DMAC2, DNAH3, DRD1, DST, DTX2, EBP, ELK1,
ELP4, EN1, ENDOU, ENPP1, ESRRA, FBL, FBXL12, FERMT2, FOSL2, FPGS, FRMPD1, FRS2, FSHB, FZD1, GADD45A, GALNT3, GNA15, GNAI2, GOLGA1, GPER1, GRN, GULP1, HES1, HLA-DRA, HMGXB4,
HNRNPL, HSPH1, HTR2C, HTR3A, HYMAI, IDH2, IDS, IFNW1, IFT74, IGHM, IL17RC, IMP4, IPO9, ISOC1, ITCH, ITGA8, ITSN1, KAT2B, KIR3DL1, KLHL26, KRT31, MCOLN1, MELK, MIF, MLLT11,
MTERF3, NABP2, NAXD, NPAS2, NPEPL1, NPHP4, P2RY2, PATJ, PGM1, PIGH, PLS1, PLXDC1, PLXNA1, PPIG, PROS1, PRX, PSEN1, PTPRC, PXMP2, RADX, REEP4, RETREG2, RFPL2, RHOV, RIMS2,
RPA1, RREB1, SLC22A1, SOD2, SOX11, SPAG7, SPEN, SPINK2, SRC, STAMBP, STK10, TAF4, TAF7L, TCP10L3, TEDC2, TEX10, TGFB2, TMEM97, TRIM2, VCAM1, WASHC3, WWC2, XK, ZNF512B, ZNF821,
ZNF862, ZNF91

Down-regulated or lower (93):
- AASDHPPT (aminoadipate-semialdehyde dehydrogenase-phosphopantetheinyl transferase)
- ACTR2 (actin related protein 2)
- ACVR1 (activin A receptor type 1)
- ADCY2 (adenylate cyclase 2)
- ADD3 (adducin 3)
- ADM (adrenomedullin)
- AHSG (alpha 2-HS glycoprotein)
- AIMP2 (aminoacyl tRNA synthetase complex interacting multifunctional protein 2)
- AKIRIN2-AS1
- ALX3 (ALX homeobox 3)
- ANKRD2 (ankyrin repeat domain 2)
- AP3D1 (adaptor related protein complex 3 subunit delta 1)
- APC2 (APC regulator of Wnt signaling pathway 2)
- APOBEC3G (apolipoprotein B mRNA editing enzyme catalytic subunit 3G)
- ARHGAP25 (Rho GTPase activating protein 25)
- ARID5B (AT-rich interaction domain 5B)
- ARL3 (ARF like GTPase 3)
- B3GALT1 (beta-1,3-galactosyltransferase 1)
- BABAM2 (BRISC and BRCA1 A complex member 2)
- BAMBI (BMP and activin membrane bound inhibitor)
- BEND5 (BEN domain containing 5)
- BIN1 (bridging integrator 1)
- CA3 (carbonic anhydrase 3)
- CALY (calcyon neuron specific vesicular protein)
- CAPZB (capping actin protein of muscle Z-line subunit beta)
- CBS (cystathionine beta-synthase)
- CCNH (cyclin H)
- CD52 (CD52 molecule)
- CDKN1A (cyclin dependent kinase inhibitor 1A)
- CEP43 (centrosomal protein 43)
- CHD7 (chromodomain helicase DNA binding protein 7)
- CISD1 (CDGSH iron sulfur domain 1)
- CLASRP (CLK4 associating serine/arginine rich protein)
- CLDN7 (claudin 7)
- CLPP (caseinolytic mitochondrial matrix peptidase proteolytic subunit)
- CPSF7 (cleavage and polyadenylation specific factor 7)
- CRHR2 (corticotropin releasing hormone receptor 2)
- CRYZ (crystallin zeta)
- CSPG5 (chondroitin sulfate proteoglycan 5)
- CYFIP2 (cytoplasmic FMR1 interacting protein 2)
- CYP1A1 (cytochrome P450 family 1 subfamily A member 1)
- DAXX (death domain associated protein)
- DDX3X (DEAD-box helicase 3 X-linked)
- DMAC2L (distal membrane arm assembly component 2 like)
- DOCK5 (dedicator of cytokinesis 5)
- DTNA (dystrobrevin alpha)
- EIF3M (eukaryotic translation initiation factor 3 subunit M)
- EIF4G1 (eukaryotic translation initiation factor 4 gamma 1)
- FBXO28 (F-box protein 28)
- FGA (fibrinogen alpha chain)
- FKBP1A (FKBP prolyl isomerase 1A)
- GABRR2 (gamma-aminobutyric acid type A receptor subunit rho2)
- GAPDH (glyceraldehyde-3-phosphate dehydrogenase)
- GET1 (guided entry of tail-anchored proteins factor 1)
- GNPDA1 (glucosamine-6-phosphate deaminase 1)
- GTF2A1 (general transcription factor IIA subunit 1)
- H3C8 (H3 clustered histone 8)
- HACL2 (2-hydroxyacyl-CoA lyase 2)
- HAVCR1 (hepatitis A virus cellular receptor 1)
- HAX1 (HCLS1 associated protein X-1)
- HFE (homeostatic iron regulator)
- HLA-DMA (major histocompatibility complex, class II, DM alpha)
- HLA-DRA (major histocompatibility complex, class II, DR alpha)
- HROB (homologous recombination factor with OB-fold)
- IL4R (interleukin 4 receptor)
- JMJD6 (jumonji domain containing 6, arginine demethylase and lysine hydroxylase)
- JPT2 (Jupiter microtubule associated homolog 2)
- KIF5B (kinesin family member 5B)
- KLHDC8A (kelch domain containing 8A)
- KNG1 (kininogen 1)
- KRT4 (keratin 4)
- LINC01565 (long independently transcribed non-coding RNA 1565)
- LYRM1 (LYR motif containing 1)
- MAPKAPK2 (MAPK activated protein kinase 2)
- NPAS2 (neuronal PAS domain protein 2)
- NPR2 (natriuretic peptide receptor 2)
- NPRL3 (NPR3 like, GATOR1 complex subunit)
- NTRK2 (neurotrophic receptor tyrosine kinase 2)
- NUS1P3 (NUS1 pseudogene 3)
- NUSAP1 (nucleolar and spindle associated protein 1)
- PCM1 (pericentriolar material 1)
- PGM5 (phosphoglucomutase 5)
- PTPN1 (protein tyrosine phosphatase non-receptor type 1)
- PTPRF (protein tyrosine phosphatase receptor type F)
- RECK (reversion inducing cysteine rich protein with kazal motifs)
- RMC1 (regulator of MON1-CCZ1)
- RPN1 (ribophorin I)
- SH3BP5 (SH3 domain binding protein 5)
- SUB1 (SUB1 regulator of transcription)
- TAF6 (TATA-box binding protein associated factor 6)
- TOP2A (DNA topoisomerase II alpha)
- TPI1 (triosephosphate isomerase 1)
- ZNF232 (zinc finger protein 232)

Set: CPC012 HA1E 6H-BRD-K74761218-10.0
